# Cloxacillin (sodium)_A-427

Organism: Homo sapiens
Source: Harmonizome dataset Tahoe Therapeutics Tahoe 100M Perturbation Atlas
Set type: drug perturbation
Association: gene-drug perturbation associations by differential expression of gene following drug perturbation
Measurement: gene expression by RNA-seq

Cloxacillin (sodium) perturbation in A-427 cell line (Tahoe Therapeutics)

Increased expression (100):
- SCD (stearoyl-CoA desaturase)
- ERO1A (endoplasmic reticulum oxidoreductase 1 alpha)
- ASPH (aspartate beta-hydroxylase)
- TMSB10 (thymosin beta 10)
- USP34 (ubiquitin specific peptidase 34)
- JMJD1C (jumonji domain containing 1C)
- ALDH1A1 (aldehyde dehydrogenase 1 family member A1)
- HSP90B1 (heat shock protein 90 beta family member 1)
- TAS2R14 (taste 2 receptor member 14)
- SPATS2 (spermatogenesis associated serine rich 2)
- HSPA9 (heat shock protein family A (Hsp70) member 9)
- FTL (ferritin light chain)
- TAF15 (TATA-box binding protein associated factor 15)
- YAP1 (Yes1 associated transcriptional regulator)
- EIF4A2 (eukaryotic translation initiation factor 4A2)
- RPLP1 (ribosomal protein lateral stalk subunit P1)
- ZNF638 (zinc finger protein 638)
- KDM3A (lysine demethylase 3A)
- NLGN1 (neuroligin 1)
- CPOX (coproporphyrinogen oxidase)
- RERE (arginine-glutamic acid dipeptide repeats)
- TBC1D5 (TBC1 domain family member 5)
- ERRFI1 (ERBB receptor feedback inhibitor 1)
- H1-0 (H1.0 linker histone)
- PITPNC1 (phosphatidylinositol transfer protein cytoplasmic 1)
- MBD5 (methyl-CpG binding domain protein 5)
- HSP90AB1 (heat shock protein 90 alpha family class B member 1)
- USP9X (ubiquitin specific peptidase 9 X-linked)
- KDM2A (lysine demethylase 2A)
- LUC7L3 (LUC7 like 3 pre-mRNA splicing factor)
- CANX (calnexin)
- PRELID2 (PRELI domain containing 2)
- ZNF292 (zinc finger protein 292)
- P4HA1 (prolyl 4-hydroxylase subunit alpha 1)
- PCM1 (pericentriolar material 1)
- EPHA6 (EPH receptor A6)
- WWOX (WW domain containing oxidoreductase)
- ENO1 (enolase 1)
- AHNAK (AHNAK nucleoprotein)
- ITGB1 (integrin subunit beta 1)
- EIF4B (eukaryotic translation initiation factor 4B)
- NIPBL (NIPBL cohesin loading factor)
- KDM4C (lysine demethylase 4C)
- AGAP1 (ArfGAP with GTPase domain, ankyrin repeat and PH domain 1)
- YEATS2 (YEATS domain containing 2)
- PCDH9 (protocadherin 9)
- MKI67 (marker of proliferation Ki-67)
- RRM2 (ribonucleotide reductase regulatory subunit M2)
- IGF2BP3 (insulin like growth factor 2 mRNA binding protein 3)
- TRIO (trio Rho guanine nucleotide exchange factor)
- HELZ (helicase with zinc finger)
- CEP192 (centrosomal protein 192)
- EZR (ezrin)
- MGAT4C (MGAT4 family member C)
- RPL35A (ribosomal protein L35a)
- IMMP2L (inner mitochondrial membrane peptidase subunit 2)
- PLEKHA5 (pleckstrin homology domain containing A5)
- TTC3 (tetratricopeptide repeat domain 3)
- XPO1 (exportin 1)
- NHSL1 (NHS like 1)
- CTNND1 (catenin delta 1)
- AKT3 (AKT serine/threonine kinase 3)
- MACF1 (microtubule actin crosslinking factor 1)
- PTMA (prothymosin alpha)
- MED13L (mediator complex subunit 13L)
- MORF4L2 (mortality factor 4 like 2)
- ANK2 (ankyrin 2)
- PHF21A (PHD finger protein 21A)
- AUTS2 (activator of transcription and developmental regulator AUTS2)
- ANXA1 (annexin A1)
- ARID1B (AT-rich interaction domain 1B)
- PLOD2 (procollagen-lysine,2-oxoglutarate 5-dioxygenase 2)
- LRRTM4 (leucine rich repeat transmembrane neuronal 4)
- DYNC1H1 (dynein cytoplasmic 1 heavy chain 1)
- BBX (BBX high mobility group box domain containing)
- FAM168A (family with sequence similarity 168 member A)
- PCBP2 (poly(rC) binding protein 2)
- ERC1 (ELKS/RAB6-interacting/CAST family member 1)
- BRD2 (bromodomain containing 2)
- RPLP2 (ribosomal protein lateral stalk subunit P2)
- FER (FER tyrosine kinase)
- IPO7 (importin 7)
- RSF1 (remodeling and spacing factor 1)
- ANKS1B (ankyrin repeat and sterile alpha motif domain containing 1B)
- SRRM2 (serine/arginine repetitive matrix 2)
- CDC42BPA (CDC42 binding protein kinase alpha)
- SLC2A3 (solute carrier family 2 member 3)
- LRMDA (leucine rich melanocyte differentiation associated)
- ANKRD12 (ankyrin repeat domain 12)
- WNK1 (WNK lysine deficient protein kinase 1)
- HNRNPH1 (heterogeneous nuclear ribonucleoprotein H1)
- VMP1 (vacuole membrane protein 1)
- SMYD3 (SET and MYND domain containing 3)
- CNRIP1 (cannabinoid receptor interacting protein 1)
- NALF1 (NALCN channel auxiliary factor 1)
- HERC4 (HECT and RLD domain containing E3 ubiquitin protein ligase 4)
- EHBP1 (EH domain binding protein 1)
- AKAP13 (A-kinase anchoring protein 13)
- USP47 (ubiquitin specific peptidase 47)
- ASH1L (ASH1 like histone lysine methyltransferase)

Decreased expression (100):
- SEMA3A (semaphorin 3A)
- CELF2 (CUGBP Elav-like family member 2)
- BIRC3 (baculoviral IAP repeat containing 3)
- SLC38A2 (solute carrier family 38 member 2)
- SMURF2 (SMAD specific E3 ubiquitin protein ligase 2)
- PDE4D (phosphodiesterase 4D)
- GAPDH (glyceraldehyde-3-phosphate dehydrogenase)
- STARD4 (StAR related lipid transfer domain containing 4)
- DLC1 (DLC1 Rho GTPase activating protein)
- ADGRG6 (adhesion G protein-coupled receptor G6)
- ZNF804A (zinc finger protein 804A)
- PCDH7 (protocadherin 7)
- CMIP (c-Maf inducing protein)
- NCEH1 (neutral cholesterol ester hydrolase 1)
- DCBLD2 (discoidin, CUB and LCCL domain containing 2)
- RASAL2 (RAS protein activator like 2)
- CLDN1 (claudin 1)
- NAP1L1 (nucleosome assembly protein 1 like 1)
- TFPI (tissue factor pathway inhibitor)
- RPS2 (ribosomal protein S2)
- CDK17 (cyclin dependent kinase 17)
- MYPN (myopalladin)
- KLF6 (KLF transcription factor 6)
- EGLN1 (egl-9 family hypoxia inducible factor 1)
- AREG (amphiregulin)
- PABPC1 (poly(A) binding protein cytoplasmic 1)
- PLK2 (polo like kinase 2)
- CMSS1 (cms1 ribosomal small subunit homolog)
- SNCA (synuclein alpha)
- CXADR (CXADR cell adhesion molecule)
- TUBA1B (tubulin alpha 1b)
- HSPD1 (heat shock protein family D (Hsp60) member 1)
- WDR43 (WD repeat domain 43)
- ATP5F1B (ATP synthase F1 subunit beta)
- CDK6 (cyclin dependent kinase 6)
- RPL26 (ribosomal protein L26)
- ITGBL1 (integrin subunit beta like 1)
- TEAD1 (TEA domain transcription factor 1)
- LMO7 (LIM domain 7)
- NFAT5 (nuclear factor of activated T cells 5)
- GJA1 (gap junction protein alpha 1)
- DPYD (dihydropyrimidine dehydrogenase)
- AK1 (adenylate kinase 1)
- ZFP91 (ZFP91 zinc finger protein, atypical E3 ubiquitin ligase)
- LOC102724023 (glutamine amidotransferase class 1 domain containing 3B)
- ZNF217 (zinc finger protein 217)
- OXR1 (oxidation resistance 1)
- TEAD4 (TEA domain transcription factor 4)
- PDGFC (platelet derived growth factor C)
- PA2G4 (proliferation-associated 2G4)
- RPLP0 (ribosomal protein lateral stalk subunit P0)
- TBL1XR1 (TBL1X/Y related 1)
- MPG (N-methylpurine DNA glycosylase)
- RPS7 (ribosomal protein S7)
- EDARADD (EDAR associated via death domain)
- ASTN2 (astrotactin 2)
- TPI1 (triosephosphate isomerase 1)
- RNF13 (ring finger protein 13)
- NABP1 (nucleic acid binding protein 1)
- BCHE (butyrylcholinesterase)
- NPC1 (NPC intracellular cholesterol transporter 1)
- LDHB (lactate dehydrogenase B)
- VCL (vinculin)
- CSGALNACT1 (chondroitin sulfate N-acetylgalactosaminyltransferase 1)
- TMEM123 (transmembrane protein 123)
- SYT1 (synaptotagmin 1)
- RAB10 (RAB10, member RAS oncogene family)
- TM4SF1 (transmembrane 4 L six family member 1)
- NUP98 (nucleoporin 98 and 96 precursor)
- KDM5A (lysine demethylase 5A)
- KPNA1 (karyopherin subunit alpha 1)
- PHLDA1 (pleckstrin homology like domain family A member 1)
- RAP1GDS1 (Rap1 GTPase-GDP dissociation stimulator 1)
- GASK1B (golgi associated kinase 1B)
- PDCD5 (programmed cell death 5)
- PKP4 (plakophilin 4)
- ERBB4 (erb-b2 receptor tyrosine kinase 4)
- LRPPRC (leucine rich pentatricopeptide repeat containing)
- ITSN1 (intersectin 1)
- YBX1 (Y-box binding protein 1)
- EGR1 (early growth response 1)
- GPR15 (G protein-coupled receptor 15)
- EDN1 (endothelin 1)
- YBX3 (Y-box binding protein 3)
- TMEM131 (transmembrane protein 131)
- PRKDC (protein kinase, DNA-activated, catalytic subunit)
- KLF10 (KLF transcription factor 10)
- WWC2 (WW and C2 domain containing 2)
- AP3S1 (adaptor related protein complex 3 subunit sigma 1)
- CALD1 (caldesmon 1)
- CCND1 (cyclin D1)
- CCNG1 (cyclin G1)
- RAP1B (RAP1B, member of RAS oncogene family)
- MTAP (methylthioadenosine phosphorylase)
- TMEM41B (transmembrane protein 41B)
- TAF1D (TATA-box binding protein associated factor, RNA polymerase I subunit D)
- GTF2E2 (general transcription factor IIE subunit 2)
- MED14 (mediator complex subunit 14)
- PFN1 (profilin 1)
- NACA (nascent polypeptide associated complex subunit alpha)
